Organism: Homo sapiens
Source: Enrichr library LINCS L1000 Chem Pert
Set type: genes differentially expressed after treatment with a drug or compound
Resource: https://clue.io/

Up-regulated or higher (90):
- ICOS (inducible T cell costimulator)
- GPD2 (glycerol-3-phosphate dehydrogenase 2)
- RAD50 (RAD50 double strand break repair protein)
- CEP76 (centrosomal protein 76)
- ATP2B1 (ATPase plasma membrane Ca2+ transporting 1)
- STK38 (serine/threonine kinase 38)
- HUS1 (HUS1 checkpoint clamp component)
- COMMD8 (COMM domain containing 8)
- NTRK2 (neurotrophic receptor tyrosine kinase 2)
- NRXN2 (neurexin 2)
- UBR7 (ubiquitin protein ligase E3 component n-recognin 7)
- ADSL (adenylosuccinate lyase)
- SYNRG (synergin gamma)
- POU3F2 (POU class 3 homeobox 2)
- BRD3OS (BRD3 opposite strand)
- CDK16 (cyclin dependent kinase 16)
- GDF3 (growth differentiation factor 3)
- MRPL15 (mitochondrial ribosomal protein L15)
- ANKRD12 (ankyrin repeat domain 12)
- HSPG2 (heparan sulfate proteoglycan 2)
- ZWINT (ZW10 interacting kinetochore protein)
- CYP1A2 (cytochrome P450 family 1 subfamily A member 2)
- P2RY2 (purinergic receptor P2Y2)
- ETF1 (eukaryotic translation termination factor 1)
- NR0B2 (nuclear receptor subfamily 0 group B member 2)
- ARL4D (ARF like GTPase 4D)
- NR0B1 (nuclear receptor subfamily 0 group B member 1)
- HSPA13 (heat shock protein family A (Hsp70) member 13)
- PVR (PVR cell adhesion molecule)
- CD24 (CD24 molecule)
- MKKS (MKKS centrosomal shuttling protein)
- ZNF132 (zinc finger protein 132)
- EP300 (EP300 lysine acetyltransferase)
- NR3C1 (nuclear receptor subfamily 3 group C member 1)
- ATXN10 (ataxin 10)
- OGDH (oxoglutarate dehydrogenase)
- ANGPT2 (angiopoietin 2)
- CLN3 (CLN3 lysosomal/endosomal transmembrane protein, battenin)
- ERG (ETS transcription factor ERG)
- ABHD6 (abhydrolase domain containing 6, acylglycerol lipase)
- H4C6 (H4 clustered histone 6)
- PIP (prolactin induced protein)
- DDB2 (damage specific DNA binding protein 2)
- TCF21 (transcription factor 21)
- ADCY2 (adenylate cyclase 2)
- CTRL (chymotrypsin like)
- BAZ2A (bromodomain adjacent to zinc finger domain 2A)
- GNAZ (G protein subunit alpha z)
- NPAT (nuclear protein, coactivator of histone transcription)
- HFE (homeostatic iron regulator)
- ADH5 (alcohol dehydrogenase 5 (class III), chi polypeptide)
- KLK3 (kallikrein related peptidase 3)
- ALDOC (aldolase, fructose-bisphosphate C)
- ITM2B (integral membrane protein 2B)
- CNPPD1 (cyclin Pas1/PHO80 domain containing 1)
- NR2E3 (nuclear receptor subfamily 2 group E member 3)
- LIG3 (DNA ligase 3)
- NOP14-AS1 (NOP14 antisense RNA 1)
- SLC25A46 (solute carrier family 25 member 46)
- EIF3B (eukaryotic translation initiation factor 3 subunit B)
- MYCBP (MYC binding protein)
- ENDOU (endonuclease, poly(U) specific)
- ZNF451 (zinc finger protein 451)
- PPP2R5D (protein phosphatase 2 regulatory subunit B'delta)
- IDUA (alpha-L-iduronidase)
- CAPG (capping actin protein, gelsolin like)
- DSTNP2 (DSTN pseudogene 2)
- PIP4K2A (phosphatidylinositol-5-phosphate 4-kinase type 2 alpha)
- CASKIN2 (CASK interacting protein 2)
- HEXA (hexosaminidase subunit alpha)
- ITGB4 (integrin subunit beta 4)
- NPRL3 (NPR3 like, GATOR1 complex subunit)
- TBC1D1 (TBC1 domain family member 1)
- COL10A1 (collagen type X alpha 1 chain)
- DPYSL4 (dihydropyrimidinase like 4)
- RBCK1 (RANBP2-type and C3HC4-type zinc finger containing 1)
- ARSD (arylsulfatase D)
- ATN1 (atrophin 1)
- DOCK9 (dedicator of cytokinesis 9)
- UBQLN2 (ubiquilin 2)
- PNP (purine nucleoside phosphorylase)
- CCND3 (cyclin D3)
- ABCC5 (ATP binding cassette subfamily C member 5)
- SHTN1 (shootin 1)
- DYNC1LI2 (dynein cytoplasmic 1 light intermediate chain 2)
- CNMD (chondromodulin)
- OR1D2 (olfactory receptor family 1 subfamily D member 2)
- GNL3L (G protein nucleolar 3 like)
- EPHX2 (epoxide hydrolase 2)
- TLL2 (tolloid like 2)

Down-regulated or lower (99):
CNTLN, CACNA2D1, ARF1, ESR1, CD86, CCR10, ITGB5, GPATCH3, GTF2A1, CTBS, PLA2G15, OXCT1, ALDOAP2, CDH18, ZSCAN16, BHLHE41, CMKLR1, AP4S1, FRAT2, ATM, DHX29, GSTA1, GAP43, CTR9, IL1B,
BZW1, DAXX, CSH1, FGF18, ACOT13, TXNL4B, ZNF79, ZSCAN12, IPO13, VPS28, PLEKHH3, RPN1, CHRDL1, PCM1, CA12, ZPBP, PUM2, DNAJC1, AAK1, BABAM2, CDKL5, ATP5MJ, ICAM3, HROB, OSGIN1,
FAM184A, CNOT8, CCZ1, BMP7, CIC, RFC2, CD33, H3C11, DYNC1LI1, BAD, EGR4, ACOT7, CDH8, APAF1, ZRSR2, CADM4, NGRN, NOTCH1, TIAM1, CD84, FBXW7, FRAT1, RRN3, DHRS2, NVL,
ESRRA, GPX7, GFI1B, TFDP1, BTN3A1, ZNF821, NENF, ARHGDIB, CNOT3, EXO1, BACH1, MYL9, NT5DC2, TSPAN3, ASB1, ELMO1, ZNHIT3, CDC20, ARHGEF10, ARHGEF40, COL5A1, CD47, FERMT2, GPR25

Gene set: CPC005 MCF7 6H-purvalanol a-10.0
